Organism: Homo sapiens
Source: Harmonizome dataset LINCS L1000 CMAP Chemical Perturbation Consensus Signatures
Set type: small molecule perturbation
Association: gene-small molecule associations by differential expression of gene following small molecule perturbation
Measurement: gene expression by L1000 assay

Increased expression (9):
- BTK (Bruton tyrosine kinase)
- POLG2 (DNA polymerase gamma 2, accessory subunit)
- MBNL2 (muscleblind like splicing regulator 2)
- NCF4 (neutrophil cytosolic factor 4)
- SLC2A5 (solute carrier family 2 member 5)
- CEACAM21 (CEA cell adhesion molecule 21)
- SPAG4 (sperm associated antigen 4)
- SPATA6L (spermatogenesis associated 6 like)
- CRYGA (crystallin gamma A)

Decreased expression (14):
TRIM2, SGCB, STMN4, EN1, PRRG1, PLK1, XIAP, CLTC, GNAI1, GRM3, RIMS3, DAPK2, HS3ST3B1, STAC

Set: BRD-K88626416
